Gene set: Hydroxychloroquine Group Streptococcus Mononuclear GSE74235 2
Species: Homo sapiens
Database: Enrichr library RNAseq Automatic GEO Signatures Human
Study: GSE74235
Set type: genes differentially expressed between conditions of a GEO RNA-seq study

Up-regulated or higher (250):
MSANTD3-TMEFF1 PLEKHN1 SOD2 HCAR3 MAFB PNPT1 TAF4B PLVAP CXCL6 MAP3K8 ADAR ERICH3 RTP4 ITGB3 DLL1 TMEM255A PTX3 LGALS3BP IL10 TRIM36 MX2 IL15RA CCL8 KCNN3 SIGLEC1
KITLG BAALC GADD45B MT1M IFIH1 CDH1 BST2 LIF PLSCR1 DLL4 SSTR2 IFIT5 IFI44L NEDD4L DDR1 NFKB1 MACC1 SAMSN1 BCL2L14 KLHDC7B BCL2L1 TNFAIP2 IL17A CCL19 STAT2
RP11-153M7.3 IL36G IDO1 TDRD7 BCL2L2 IL4I1 LGMN RIGI EDN1 ADA AKR1C2 GNA15 TNFSF9 BATF2 CCL1 MT1E GPR132 IL2 ABTB2 PHF11 CMTR1 OAS1 DHX58 CMPK2 TMEM106A
MX1 RGL1 ANKRD1 IL1A ISG20 CSF3 CEMIP CSF2 ZNFX1 OTOF CCL7 THBS1 MOV10 OASL LTA TRIM21 KANK1 IL12B APOL6 IFI16 RNF19B CCL3L3 CMTM8 OAS3 AC013461.1
PI4K2B LRRC32 CXCL8 IER3 IRF4 ACSL1 ETS2 PALM2AKAP2 SCN2B IFI44 MB21D2 IL1B CD80 AMOTL2 SAMD9L THBD CCL4 PPM1K PLA1A IL19 CHMP5 CCL18 IRF7 WNT5A GTPBP1
SOCS3 RIPK2 IL6 IL22 SGPP2 PARP14 CCL20 PARP12 MYO1B AC010980.2 IL17F LRRC3 CCL13 GJB2 TNIP3 NEURL3 TRAFD1 MET MFSD2A MT2A ASAP2 HERC5 MSANTD3 IFI6 TTC39A
IFI27 PROCR TRANK1 ACSL5 HS3ST3B1 P2RY6 SMS UBE2L6 LSS WTAP F3 CXCL3 MCOLN2 APOL1 ACOD1 EBI3 PARP9 ADAMTS14 SPATS2L SOBP SELENOS NLRP7 ZC3H12A SLC6A9 DYRK3
PDGFRL SERPINB7 SIGLEC15 LAP3 PFKFB3 IRF9 B4GALT5 CYP2J2 TGFA CA12 SP100 OAS2 DTX3L HMGN2P46 CFB TNFRSF4 ZNRF1 RP11-61L23.2 TRIM26 CES1P1 ANKFY1 DNAAF1 TBC1D13 TNIP1 DDX60
C1QTNF1 PML CXCL1 DDX60L FBXO6 FERMT2 IFIT3 HERC6 MAMLD1 NKD2 N4BP1 IFIT2 CXCL2 GJA3 CNP CKB IFIT1 ITGB8 ISG15 NBN IL24 TNF RSAD2 SLC39A8 PNPLA1
SSH1 TMEM62 FAM124A ETV3L LY6E HELZ2 ADORA2A IFI35 SMTNL2 SAMD9 CCL4L2 USP18 TRIM22 HPD PGAP1 TRIM5 EPSTI1 SVEP1 FSD1L OSGIN2 EIF2AK2 SLC2A6 SLC32A1 NFKBIA PARP11

Down-regulated or lower (250):
AAK1 ABCC5 ABHD15 ACACB ACOX2 ACP6 ADA2 ADAM23 ADAMTS7P1 AGAP7P AGO1 ALAD AMIGO1 ANGEL1 ANKH ANKRD50 APBB1IP APLP2 APMAP AQP3 ARHGEF40 ARMC2 ARRB1 ASB13 ASPNAT
B4GAT1 BACE1 BRI3BP C11orf21 C12orf57 C1orf162 C21orf58 CABP4 CALHM2 CAMK2D CARD9 CARNS1 CAT CATSPER1 CBX7 CBX8 CCDC121 CD101 CD1E CD300LF CD33 CD52 CDC42BPG CDHR3 CDK19
CDON CERK CITED2 CKLF CLMB CLSTN3 COL13A1 COQ8A CTB-133G6.1 CTC-326K19.6 CTSF DBP DCHS1 DGKZ DNAJC4 DOCK11 DOK2 DPEP2 DRAM2 DSC1 DSC2 DUSP7 EDAR EFNB1 ENTPD1
EPHB6 EPPK1 ERMP1 ESYT2 EVI2B FAM216A FAM78A FBXO9 FCGRT FCMR FCRLB FCSK FGD4 FGL2 FHL1 FIG4 GAA GDPD5 GLI1 GLIPR1 GPA33 GPATCH11 GPR146 GUSB H2AJ
HAAO HDAC5 HK3 HLA-DMA HLA-DMB HSPG2 HVCN1 INPPL1 IQCE ISYNA1 ITPKB KCNE3 KCTD12 KIAA0513 KLHL3 KRT73 KYAT1 LDHD LDLRAD3 LDLRAP1 LOXL3 LPCAT2 LRP1 LRP3 LST1
LTA4H LYZ M1AP MANBA MAP3K3 MBTD1 METTL21A MGST2 MIS18BP1 MNDA MORN3 MTMR9LP MXI1 MYO18A MYO1F NATD1 NDRG3 NEFM NFAM1 NFATC3 NFIA NLRC4 NOG NTHL1 NUDT3
OBSCN OXER1 P2RX1 PARVG PCYOX1 PECAM1 PGPEP1 PHOSPHO1 PIEZO1 PLBD1 PLCB2 PLEKHA1 PLXDC1 PLXDC2 PPM1M PRAM1 PRKCA PRRT1 PSTPIP1 PTGFRN PTGR3 PTGS1 PYGL RAB40B RAP2B
RCN3 RMDN2 RNF166 RP11-347C12.3 RP11-927P21.7 RP4-777O23.3 RTN1 RTN4R S100A4 S100A6 SATB2 SEL1L3 SEMA4C SEMA6C SGSM1 SH2D3C SIGLEC22P SLC27A1 SLC2A11 SLC43A1 SLC47A1 SLC49A4 SLC66A3 SLC8A1 SLC9A7P1
SLITRK4 SNX30 SORL1 SOWAHD SPECC1 SPN STARD5 STX10 SUN2 SUOX TBC1D10C TBC1D14 TBX6 TEX264 THEM4 TIPE2 TLR4 TM7SF3 TMC6 TMC8 TMEM116 TMEM198B TMEM218 TMEM86A TMX4
TNFRSF10D TPCN1 TRAK1 TRAM2 TRERF1 TRIM65 TRIM7 TRIM8 TSPAN32 TTC3 UBXN11 UCP2 VCL VGLL4 VPS26B VWF WNT3 WNT7A YPEL3 ZBTB47 ZDHHC7 ZGLP1 ZNF106 ZNF204P ZNF30
